Growth restrictive genes in TF-1, Cultured in the absence of GM-CSF
Homo sapiens, BioGRID ORCS

The authors screened for genes whose KO conferred cytokine -independent growth in acute myeloid leukemia

Cells: TF-1 (Erythroleukemia Cell Line)
Setup: Other, 20 Days, Cultured in the absence of GM-CSF
Phenotype: cell proliferation
Library: Toronto Knockout version 3 (TKOv3) (CRISPRn, knockout, Cas9)
Format: Pool, positive selection
Genes scored: 184
Analysis: MaGeCK
Study: Lee DH (2021), PMID 33872695

Hits (184):
- RASA2: MaGeCK Score 1.76e-13
- PTEN: MaGeCK Score 1.1e-12
- UBE2F: MaGeCK Score 3.12e-11
- PTPN1: MaGeCK Score 9.04e-11
- ARIH2: MaGeCK Score 2.15e-10
- RGS19: MaGeCK Score 2.35e-10
- PMAIP1: MaGeCK Score 1.28e-09
- NF1: MaGeCK Score 2.41e-09
- BAX: MaGeCK Score 6.63e-09
- SPRED2: MaGeCK Score 6.8e-09
- RB1: MaGeCK Score 8.01e-09
- MBNL1: MaGeCK Score 1.02e-08
- CDKN2A (cyclin dependent kinase inhibitor 2A): MaGeCK Score 1.07e-08
- CUL5: MaGeCK Score 2.67e-08
- PDCD10: MaGeCK Score 1.32e-07
- PIGL: MaGeCK Score 2.05e-06
- CMAS: MaGeCK Score 4.35e-06
- ZNF470: MaGeCK Score 7.3e-06
- USP22: MaGeCK Score 8.62e-06
- LZTR1: MaGeCK Score 9.14e-06
- GRK6: MaGeCK Score 1.21e-05
- CIC: MaGeCK Score 1.54e-05
- DEPDC7: MaGeCK Score 1.75e-05
- GRK2: MaGeCK Score 2.73e-05
- MEIS3: MaGeCK Score 7.76e-05
- ZC3H14: MaGeCK Score 8.25e-05
- KLK2: MaGeCK Score 9.35e-05
- MSN: MaGeCK Score 0.000155
- CD274: MaGeCK Score 0.000214
- APPL2: MaGeCK Score 0.000282
- CBLB: MaGeCK Score 0.000301
- CYP26B1: MaGeCK Score 0.000311
- STC2: MaGeCK Score 0.000325
- LIMA1: MaGeCK Score 0.000364
- GPRASP3: MaGeCK Score 0.000443
- GPBAR1: MaGeCK Score 0.000466
- SMTNL2: MaGeCK Score 0.000478
- DEPDC4: MaGeCK Score 0.00048
- ELOB: MaGeCK Score 0.000484
- RNF7: MaGeCK Score 0.000487
- OLIG2: MaGeCK Score 0.000516
- SHKBP1: MaGeCK Score 0.000526
- NAGS: MaGeCK Score 0.000536
- SLC35A1: MaGeCK Score 0.000545
- NSD1: MaGeCK Score 0.000554
- H1-4: MaGeCK Score 0.000575
- CPNE6: MaGeCK Score 0.000593
- ARID3A: MaGeCK Score 0.000637
- DCAF11: MaGeCK Score 0.000649
- COP1: MaGeCK Score 0.000665
- CLTCL1: MaGeCK Score 0.000705
- EFCC1: MaGeCK Score 0.000771
- ARID3C: MaGeCK Score 0.000794
- UGT1A5: MaGeCK Score 0.000797
- SLC66A2 (solute carrier family 66 member 2): MaGeCK Score 0.000818
- HNRNPF (heterogeneous nuclear ribonucleoprotein F): MaGeCK Score 0.000827
- DET1 (DET1 partner of COP1 E3 ubiquitin ligase): MaGeCK Score 0.000842
- TTC9B: MaGeCK Score 0.000845
- MCUR1: MaGeCK Score 0.000866
- LINC02897 (long independently transcribed non-coding RNA 2897): MaGeCK Score 0.000935
- RASA3: MaGeCK Score 0.000955
- RFLNA: MaGeCK Score 0.000971
- DENND4B: MaGeCK Score 0.001
- TRIM62: MaGeCK Score 0.00101
- GDF10: MaGeCK Score 0.00104
- NANS: MaGeCK Score 0.00107
- GDPD5: MaGeCK Score 0.00108
- FOXO3: MaGeCK Score 0.00108
- SH2B3: MaGeCK Score 0.0011
- TMEM150A: MaGeCK Score 0.0011
- NKX2-1: MaGeCK Score 0.00115
- EIF4EBP1: MaGeCK Score 0.00117
- YTHDF2: MaGeCK Score 0.00118
- STK26: MaGeCK Score 0.00122
- VIP: MaGeCK Score 0.00137
- UBE2QL1: MaGeCK Score 0.00139
- CHRNE: MaGeCK Score 0.00141
- LRRC55: MaGeCK Score 0.00141
- CD14: MaGeCK Score 0.00146
- SMARCD1 (SWI/SNF related BAF chromatin remodeling complex subunit D1): MaGeCK Score 0.00151
- SLC6A18: MaGeCK Score 0.00155
- ARHGAP23: MaGeCK Score 0.00161
- ATOSA: MaGeCK Score 0.00166
- C2CD4B (C2 calcium dependent domain containing 4B): MaGeCK Score 0.00172
- PRKD2 (protein kinase D2): MaGeCK Score 0.0018
- KRT35: MaGeCK Score 0.00181
- B4GALT1: MaGeCK Score 0.00188
- SHCBP1: MaGeCK Score 0.00189
- PDX1: MaGeCK Score 0.0019
- HOXA9: MaGeCK Score 0.00191
- UBE2I (ubiquitin conjugating enzyme E2 I): MaGeCK Score 0.00195
- ARL14EP: MaGeCK Score 0.00196
- ATXN7L3: MaGeCK Score 0.002
- ERO1A: MaGeCK Score 0.00201
- ZIC4: MaGeCK Score 0.00204
- KRTAP1-4: MaGeCK Score 0.00205
- PLCE1: MaGeCK Score 0.00206
- KCNA5: MaGeCK Score 0.0021
- CABIN1: MaGeCK Score 0.00212
- CDH4: MaGeCK Score 0.00217
- EHD2: MaGeCK Score 0.00217
- CTBP1: MaGeCK Score 0.00228
- BANK1: MaGeCK Score 0.00234
- AKIRIN2: MaGeCK Score 0.0024
- PAK6 (p21 (RAC1) activated kinase 6): MaGeCK Score 0.00257
- LAMA3: MaGeCK Score 0.00262
- SSTR5: MaGeCK Score 0.00279
- NDRG4: MaGeCK Score 0.00285
- ITGA11: MaGeCK Score 0.0029
- GRPR: MaGeCK Score 0.00307
- MINAR1: MaGeCK Score 0.00313
- MVK: MaGeCK Score 0.00315
- RAB28: MaGeCK Score 0.00324
- CREG1: MaGeCK Score 0.00335
- CXCL13: MaGeCK Score 0.00344
- NWD2: MaGeCK Score 0.00344
- LAG3: MaGeCK Score 0.00358
- ZNF829: MaGeCK Score 0.00369
- HLA-DQA2: MaGeCK Score 0.00375
- ACSM2B: MaGeCK Score 0.0038
- SMURF1: MaGeCK Score 0.00386
- TPM1: MaGeCK Score 0.00392
- NUS1 (NUS1 dehydrodolichyl diphosphate synthase subunit): MaGeCK Score 0.00397
- RAI14: MaGeCK Score 0.00403
- ARHGEF4: MaGeCK Score 0.00414
- AP3S2: MaGeCK Score 0.00421
- DUSP21: MaGeCK Score 0.00425
- TMC6: MaGeCK Score 0.00442
- GPC2 (glypican 2): MaGeCK Score 0.00448
- SKA1: MaGeCK Score 0.00454
- TAF9: MaGeCK Score 0.00455
- TCF25: MaGeCK Score 0.00459
- TMEM187: MaGeCK Score 0.00465
- SHISAL2A: MaGeCK Score 0.0047
- SSUH2: MaGeCK Score 0.00476
- LIPT2: MaGeCK Score 0.00504
- OR4A15 (olfactory receptor family 4 subfamily A member 15): MaGeCK Score 0.00521
- PELI2: MaGeCK Score 0.00527
- PTDSS2: MaGeCK Score 0.00532
- KRTAP20-3: MaGeCK Score 0.00548
- PSG5: MaGeCK Score 0.00554
- HIBADH: MaGeCK Score 0.00566
- CALM2: MaGeCK Score 0.00571
- GNAI2: MaGeCK Score 0.00577
- FOXC1: MaGeCK Score 0.00583
- GNE: MaGeCK Score 0.00589
- SP9: MaGeCK Score 0.00594
- GDF6: MaGeCK Score 0.00611
- CAPN15: MaGeCK Score 0.00622
- LMNTD2: MaGeCK Score 0.00628
- SETBP1: MaGeCK Score 0.00639
- PPP1R17: MaGeCK Score 0.0065
- SMARCD3: MaGeCK Score 0.00656
- SEPTIN7: MaGeCK Score 0.0066
- BGN: MaGeCK Score 0.00662
- ALDH3A1: MaGeCK Score 0.00667
- RRAGA: MaGeCK Score 0.00673
- SPDYE1: MaGeCK Score 0.00684
- NUDT18: MaGeCK Score 0.00685
- DENND11: MaGeCK Score 0.00698
- CUTA: MaGeCK Score 0.00698
- OR52D1: MaGeCK Score 0.00698
- ACP4: MaGeCK Score 0.00698
- TBC1D22B: MaGeCK Score 0.00698
- IRGC: MaGeCK Score 0.00698
- MSLN: MaGeCK Score 0.00723
- SERPINB3: MaGeCK Score 0.00729
- PTH: MaGeCK Score 0.00735
- KY: MaGeCK Score 0.0074
- ERBB2: MaGeCK Score 0.00746
- LAMB3: MaGeCK Score 0.00757
- CST8: MaGeCK Score 0.00763
- CYP4F12: MaGeCK Score 0.00785
- PRELID3A: MaGeCK Score 0.00791
- PDYN: MaGeCK Score 0.00796
- MSRA: MaGeCK Score 0.00808
- COL4A2: MaGeCK Score 0.00813
- INO80E: MaGeCK Score 0.00819
- GPR25: MaGeCK Score 0.00824
- CLINT1: MaGeCK Score 0.0083
- RAPGEF5: MaGeCK Score 0.00836
- KCTD17: MaGeCK Score 0.00841
- LONRF2: MaGeCK Score 0.0091
- H3C6: MaGeCK Score 0.00967
